# CPC017 MCF7 6H-angiogenesis inhibitor-10.0

Organism: Homo sapiens
Source: Enrichr library LINCS L1000 Chem Pert
Set type: genes differentially expressed after treatment with a drug or compound
Resource: https://clue.io/

Up-regulated or higher (15):
- EDA2R (ectodysplasin A2 receptor)
- SOX11 (SRY-box transcription factor 11)
- ADH5 (alcohol dehydrogenase 5 (class III), chi polypeptide)
- RETREG2 (reticulophagy regulator family member 2)
- RPL18 (ribosomal protein L18)
- ZNF83 (zinc finger protein 83)
- CCNB1 (cyclin B1)
- ZNF862 (zinc finger protein 862)
- IFT122 (intraflagellar transport 122)
- CXCR1 (C-X-C motif chemokine receptor 1)
- NQO2 (N-ribosyldihydronicotinamide:quinone dehydrogenase 2)
- PLXNA1 (plexin A1)
- ZNF821 (zinc finger protein 821)
- ZNF148 (zinc finger protein 148)
- RGS5 (regulator of G protein signaling 5)

Down-regulated or lower (43):
- AGPAT1 (1-acylglycerol-3-phosphate O-acyltransferase 1)
- AGRN (agrin)
- ANKRD27 (ankyrin repeat domain 27)
- APPBP2 (amyloid beta precursor protein binding protein 2)
- ARHGAP15 (Rho GTPase activating protein 15)
- ARHGDIB (Rho GDP dissociation inhibitor beta)
- ASB1 (ankyrin repeat and SOCS box containing 1)
- ATP5MJ (ATP synthase membrane subunit j)
- BAD (BCL2 associated agonist of cell death)
- BCKDHB (branched chain keto acid dehydrogenase E1 subunit beta)
- BTN3A1 (butyrophilin subfamily 3 member A1)
- CCDC40 (coiled-coil domain 40 molecular ruler complex subunit)
- CCDC91 (coiled-coil domain containing 91)
- CD84 (CD84 molecule)
- CD86 (CD86 molecule)
- CEP43 (centrosomal protein 43)
- COCH (cochlin)
- CTTN (cortactin)
- DAXX (death domain associated protein)
- DBH (dopamine beta-hydroxylase)
- DDR1 (discoidin domain receptor tyrosine kinase 1)
- DENR (density regulated re-initiation and release factor)
- DSG2 (desmoglein 2)
- FGF18 (fibroblast growth factor 18)
- GPATCH3 (G-patch domain containing 3)
- HROB (homologous recombination factor with OB-fold)
- ITGB3 (integrin subunit beta 3)
- ITGB5 (integrin subunit beta 5)
- ITSN1 (intersectin 1)
- KATNA1 (katanin catalytic subunit A1)
- KDM4A (lysine demethylase 4A)
- LHX1 (LIM homeobox 1)
- LSR (lipolysis stimulated lipoprotein receptor)
- NPR2 (natriuretic peptide receptor 2)
- NTRK2 (neurotrophic receptor tyrosine kinase 2)
- OGFOD1 (2-oxoglutarate and iron dependent oxygenase domain containing 1)
- OXCT1 (3-oxoacid CoA-transferase 1)
- RGS9 (regulator of G protein signaling 9)
- RPN1 (ribophorin I)
- RRN3 (RNA polymerase I transcription factor RRN3)
- TAPBPL (TAP binding protein like)
- TFDP1 (transcription factor Dp-1)
- TRIB3 (tribbles pseudokinase 3)
